XRK3F2_NCI-H23
Homo sapiens, Harmonizome dataset Tahoe Therapeutics Tahoe 100M Perturbation Atlas

XRK3F2 perturbation in NCI-H23 cell line (Tahoe Therapeutics)

Set type: drug perturbation
Association: gene-drug perturbation associations by differential expression of gene following drug perturbation
Measurement: gene expression by RNA-seq

Increased expression (100):
PDE4D, PDE10A, EIF2AK2, IGF1R, SEMA3C, DENND5B, IFI6, ADARB2, PARP14, SCD, BMP5, AEBP2, ZBTB20, ATP1B3, WWOX, RNF213, FNDC3B, HLA-B, BBS9, TXNRD1, NCOA7, RPS8, KLRD1, ANKS1B, LPP,
RPL37, RPS3, MBNL2, RPL37A, SQSTM1, GOLGB1, RIMS2, PRH1, VIM, ZBTB1, MACROD2, PDE4B, TPT1, ADAR, MED13L, PHF3, BMPR2, BPTF, ARID1B, EIF4G3, ZSWIM6, AHNAK, TAS2R14, RPL31, GAPDH,
SNAP25, PMEPA1, RPL35A, GNAS, PATJ, LGALS12, LRP1B, ATF6, ATXN1, ROBO1, ERC1, SSH2, CANX, ITPR2, RPS12, IMMP2L, GABARAPL1, NAP1L1, EXOC4, B2M, STAT3, BCAS3, IFIH1, FTL, MRTFA,
CUX1, EEF2, DSPP, DTX3L, ENO1, SMYD3, AGBL4, SUMF1, TNRC6B, RPL11, MAGI2, N4BP2L2, STX8, EXOC6B, DST, TRIM37, ETV6, MBD5, CSGALNACT1, STXBP5, MAP7, TBL1XR1, FOXP1, STAT1, CEP112

Decreased expression (100):
AKAP12, EGR1, TFPI2, KPNA4, ITGB1, SLC4A7, SMURF2, HSP90AB1, MCL1, PHLDA1, POTEF, MARCHF4, ERRFI1, RTN4, SRGAP1, ACTN1, NABP1, SPRED2, STC1, TMSB10, TPM3, CDK17, HNRNPA2B1, KCNMA1, EXT1,
RBM25, FMNL2, KCNQ5, HMGA2, PTPN12, CAPZA1, PFN1, TM4SF1, RRM2, CCNL1, ITGA2, RAB7A, GPHN, DOCK5, MACF1, HERC4, PHLDB2, CDCP1, PRRC2C, ARPC2, ETS1, YBX3, YBX1, WWTR1, NTSR1,
PITPNC1, CSNK1A1, ATP13A3, MYL12B, ELL2, DDX5, TRIO, POLR2A, KLF7, SMC4, EIF4A1, SHB, BIRC6, PPME1, MT2A, SNX9, SRPK1, TFPI, SYNCRIP, CTTNBP2NL, UBA6, HSPA5, XRCC5, EIF5B, NUP58,
ACTR3, KDM7A, LRRFIP1, SBF2, SIPA1L1, CMSS1, YES1, IGF2BP3, RUSC2, MDGA2, PHIP, UAP1, NOP58, TPI1, PNN, GOLGA4, ZCCHC7, RASA2, ANO6, CSDE1, NT5E, COG5, TPM2, GARS1, ANXA5
